Organism: Homo sapiens
Source: Harmonizome dataset Tahoe Therapeutics Tahoe 100M Perturbation Atlas
Set type: drug perturbation
Association: gene-drug perturbation associations by differential expression of gene following drug perturbation
Measurement: gene expression by RNA-seq

Increased expression (100):
- SPTBN1 (spectrin beta, non-erythrocytic 1)
- LRCH1 (leucine rich repeats and calponin homology domain containing 1)
- SMAD3 (SMAD family member 3)
- LMO7 (LIM domain 7)
- LCN2 (lipocalin 2)
- GCLC (glutamate-cysteine ligase catalytic subunit)
- EXT1 (exostosin glycosyltransferase 1)
- ANXA2 (annexin A2)
- EFNB2 (ephrin B2)
- AKAP13 (A-kinase anchoring protein 13)
- B4GALT5 (beta-1,4-galactosyltransferase 5)
- ASPH (aspartate beta-hydroxylase)
- TSC22D1 (TSC22 domain family member 1)
- LPP (LIM domain containing preferred translocation partner in lipoma)
- MYO1E (myosin IE)
- RUNX1 (RUNX family transcription factor 1)
- FAT1 (FAT atypical cadherin 1)
- SLC2A1 (solute carrier family 2 member 1)
- ARHGAP26 (Rho GTPase activating protein 26)
- TJP1 (tight junction protein 1)
- SIPA1L2 (signal induced proliferation associated 1 like 2)
- PAN3 (poly(A) specific ribonuclease subunit PAN3)
- MYO5B (myosin VB)
- ANKRD10 (ankyrin repeat domain 10)
- MGAT5 (alpha-1,6-mannosylglycoprotein 6-beta-N-acetylglucosaminyltransferase)
- B2M (beta-2-microglobulin)
- MACC1 (MET transcriptional regulator MACC1)
- STS (steroid sulfatase)
- MAP7 (microtubule associated protein 7)
- YWHAZ (tyrosine 3-monooxygenase/tryptophan 5-monooxygenase activation protein zeta)
- TRERF1 (transcriptional regulating factor 1)
- ARHGAP5 (Rho GTPase activating protein 5)
- AREG (amphiregulin)
- ITGA2 (integrin subunit alpha 2)
- ETV6 (ETS variant transcription factor 6)
- IFNGR1 (interferon gamma receptor 1)
- TNFRSF21 (TNF receptor superfamily member 21)
- DNAJC15 (DnaJ heat shock protein family (Hsp40) member C15)
- CYP3A5 (cytochrome P450 family 3 subfamily A member 5)
- SHB (SH2 domain containing adaptor protein B)
- STK24 (serine/threonine kinase 24)
- HNRNPA2B1 (heterogeneous nuclear ribonucleoprotein A2/B1)
- CTNNA1 (catenin alpha 1)
- YAP1 (Yes1 associated transcriptional regulator)
- ADAR (adenosine deaminase RNA specific)
- PRELID2 (PRELI domain containing 2)
- SEPTIN9 (septin 9)
- MAP3K5 (mitogen-activated protein kinase kinase kinase 5)
- MSI2 (musashi RNA binding protein 2)
- SBF2 (SET binding factor 2)
- SLC12A2 (solute carrier family 12 member 2)
- HCN1 (hyperpolarization activated cyclic nucleotide gated potassium channel 1)
- GULP1 (GULP PTB domain containing engulfment adaptor 1)
- PLSCR2 (phospholipid scramblase 2)
- C6orf132 (chromosome 6 open reading frame 132)
- DIAPH1 (diaphanous related formin 1)
- ELOF1 (elongation factor 1)
- HKDC1 (hexokinase domain containing 1)
- MAN1A1 (mannosidase alpha class 1A member 1)
- TRIO (trio Rho guanine nucleotide exchange factor)
- HSP90AA1 (heat shock protein 90 alpha family class A member 1)
- PARP4 (poly(ADP-ribose) polymerase family member 4)
- ERRFI1 (ERBB receptor feedback inhibitor 1)
- EIF4G2 (eukaryotic translation initiation factor 4 gamma 2)
- IMMP2L (inner mitochondrial membrane peptidase subunit 2)
- MACF1 (microtubule actin crosslinking factor 1)
- CTNNB1 (catenin beta 1)
- GAPDH (glyceraldehyde-3-phosphate dehydrogenase)
- FNDC3B (fibronectin type III domain containing 3B)
- APP (amyloid beta precursor protein)
- FHIT (fragile histidine triad diadenosine triphosphatase)
- FZR1 (fizzy and cell division cycle 20 related 1)
- EREG (epiregulin)
- BCL2L1 (BCL2 like 1)
- PTBP3 (polypyrimidine tract binding protein 3)
- RALGAPA2 (Ral GTPase activating protein catalytic subunit alpha 2)
- FHL2 (four and a half LIM domains 2)
- DDX5 (DEAD-box helicase 5)
- DSCAM (DS cell adhesion molecule)
- PACSIN2 (protein kinase C and casein kinase substrate in neurons 2)
- SAMD12 (sterile alpha motif domain containing 12)
- SOX9 (SRY-box transcription factor 9)
- KYNU (kynureninase)
- DIP2B (DIP2 acetate--CoA ligase B (putative))
- PDZD8 (PDZ domain containing 8)
- ARHGEF12 (Rho guanine nucleotide exchange factor 12)
- RND3 (Rho family GTPase 3)
- DUSP10 (dual specificity phosphatase 10)
- DPP4 (dipeptidyl peptidase 4)
- HIVEP2 (HIVEP zinc finger 2)
- ZNF292 (zinc finger protein 292)
- BAIAP2L1 (BAR/IMD domain containing adaptor protein 2 like 1)
- SEMA4B (semaphorin 4B)
- CTSB (cathepsin B)
- PABPC1 (poly(A) binding protein cytoplasmic 1)
- HSPH1 (heat shock protein family H (Hsp110) member 1)
- ZHX2 (zinc fingers and homeoboxes 2)
- SRRM2 (serine/arginine repetitive matrix 2)
- ERN1 (endoplasmic reticulum to nucleus signaling 1)
- NIPBL (NIPBL cohesin loading factor)

Decreased expression (100):
LYZ, EGR1, PTMA, ZMYND8, SCD, SYNE2, NPSR1, ZKSCAN1, STAT1, EPSTI1, IGFBP3, RIGI, MBNL2, HSP90B1, PARP14, FOS, NDRG1, WSB1, MUC20, PLA2G2A, PCK1, RAB11FIP1, SEC31A, GOLGB1, POLR2A,
CSTPP1, SCARB1, JUN, DIAPH3, ZFP36L1, SP100, P4HB, ACBD3, EZR, OASL, HMGCS1, ADIPOR2, MECOM, HDLBP, STAT3, CTSD, GCC2, TOP2A, RAB6A, COG6, P4HA1, ARF4, GRK3, IFIT3, AGR2,
SLC44A1, H1-0, GOLPH3L, SREBF2, FDPS, IRF1, NT5C3A, SCFD1, SMC4, SDCBP2, PMP22, WASF2, PTEN, KAT6B, XAF1, STARD4, PATJ, TMEM263, RSAD2, MON2, APOL6, PDXDC1, DDIT3, HM13, LGMN,
ARHGEF38, AKAP9, CANX, TPT1, GOLGA2, ARL6IP1, GNPDA1, HUNK, DDX60, FOXP1, LAP3, ATP1B1, COPA, ANKHD1, GOLGA3, INSIG1, AFMID, MPHOSPH8, IFI27, ITPKC, ZNF395, ZBTB7C, LDLRAD4, KIF16B, CLYBL

Set: Lonafarnib_COLO 205
Lonafarnib perturbation in COLO 205 cell line (Tahoe Therapeutics)
